Set: SDHC
Organism: Homo sapiens
Source: Harmonizome dataset CM4AI KOLF21J CRISPRi Gene Perturbation Atlas
Set type: gene perturbation
Association: gene-gene perturbation associations by differential expression of gene A following perturbation of gene B
Measurement: gene expression by RNA-seq
succinate dehydrogenase complex, subunit C, integral membrane protein, 15kDa. This gene encodes one of four nuclear-encoded subunits that comprise succinate dehydrogenase, also known as mitochondrial complex II, a key enzyme complex of the tricarboxylic acid cycle and aerobic respiratory chains of mitochondria. The encoded protein is one of two integral membrane proteins that anchor other subunits of the complex, which form the catalytic core, to the inner mitochondrial membrane. There are several related pseudogenes for this gene on different chromosomes. Mutations in this gene have been associated with paragangliomas. Alternatively spliced transcript variants have been described. [provided by RefSeq, May 2013] (NCBI Entrez Gene Database, 6391)

Increased expression (210):
ARL5C, COLEC10, SCGN, IZUMO3, PPBP, NANOS2, MAGEA6, PDYN, FOXA2, PKD1L1, SLC5A7, PDE6C, RHOXF2, ATP13A5, RGS9BP, LBHD1, ZNF98, NTRK1, TSSK4, HLX, ZACN, TNFSF15, MYBPC3, C9orf152, PSCA,
CD68, CPB1, RLN3, ADAT3, SPINK14, ADH7, PTGS1, CACNG1, SFTPB, GSTM5, LRRC52, FFAR4, OLIG3, MSC, MUSK, ALPK2, NRROS, GCKR, NMUR2, CCDC17, LOC124901449, CLXN, DEPP1, VSIR, TLE7,
GNGT2, SELE, CD300LF, PNLIPRP2, ASB11, PLPP4, DIPK1C, OR9H1, SPMAP1, SPMIP1, LRRC8C-DT, NHERF4, H2BC8, CENPVL1, H2AC19, MEIOSIN, PKD2L1, PLCZ1, C9, MS4A13, KCNT1, PGC, TPTE, ADGRG1, TLR4,
OVOL3, MSX2, IL1R1, OPN5, RTL1, KRTAP7-1, UGT2B7, FAM228A, HTR3B, HNF1B, DLK2, PABPC1L2B, STARD6, ACTA1, PLA2G4E, KLF1, WFDC5, TDRD15, SERINC4, CDH10, PAGE2, SLX4IP, PSKH2, LCN1, PKHD1L1,
BTNL8, TIGIT, PCDHGB4, PALM3, HAMP, EDN1, TIGD3, LCT, LRTM2, FAM209A, SERPINA5, NT5DC4, OTOP2, NT5C1A, CTSW, CTSS, LYPD5, CSF1R, SERPINB2, ZC3H12D, PTPN20, FSHR, BCO1, KCNN4, GRIN3A,
THBD, P2RX3, SIAH3, SFRP5, GOLGA8N, SLC36A2, ECM1, LKAAEAR1, ABCA10, NLRP9, ACSM2A, PLGLB2, EPO, SSX7, ANXA1, ADRA1B, PAFAH1B2, RNF222, RERGL, CHAD, TMEM52B, PRG2, PNLDC1, CHRFAM7A, SMYD1,
FGF4, DHRS9, AQP1, TMEM184A, CD22, CCDC158, CDC20, WDR77, GAB1, ULK2, PATZ1, ELAVL2, TRIP12, TRMT5, RERG, NEFH, NXN, CDCA3, OCLN, KIT, TUG1, ADCK1, PIGF, PAG1, ZNF215,
HEYL, RASGRF2, WARS1, POLR3H, PPARGC1B, SEC14L2, H2BK1, ARL14EP, CD44, SMAD7, GRM5, BMS1, TBXAS1, LDHAL6A, SETDB1, CDR2, TPST1, CLTCL1, DPP3, KLHL24, SPMIP8, ZNF134, SAMD12, PATJ, FAM221B,
MICAL2, CATSPERD, CPNE5, ZC3H13, CFAP410, HHLA1, ZNF75A, CWC15, SNIP1, ECT2

Decreased expression (105):
ZNF789 HSPA8 IHO1 KCTD4 GLIPR1 SV2C AMN1 ADAM33 ERFE CBX3 EVI2B ZNF445 TP53INP1 ACBD6 NARS1 C3orf62 VIPAS39 RASGEF1B DCAKD CNOT3 SYTL5 TMEM86A PSORS1C2 CYP3A43 TNFRSF18
GABRA1 FLI1 SGPP2 DEGS2 ZER1 TAS2R31 THSD1 TMIE TLDC2 ULBP3 PNMA8C CRHR1 NTF4 KCNH3 CEL DNAAF8 TMEM31 ERVV-2 KCNA7 GPAT3 IRGM RUFY4 KCNAB1 IFI35 WDR64
IFIT1B ERICH6B GOLGA6C CSRNP1 FRS3 SULT1A2 FARP2 GAREM1 DACT2 COMMD3 ADAMTSL4 TIGD2 FBXW11 SCAMP5 MUC4 VSTM5 CRYBA4 VSTM2L UPK1A PATL2 HSBP1L1 AKAP3 GDE1 FSAF1 MKLN1
TIPRL PPP1CA BACE2 IL4R NLRC5 ZNF528 MELTF DNAH3 IQCE PLRG1 TIMP4 SBK2 CADM2 UPK3A ITGB1 SPP1 PDLIM2 ADAMTS5 GPI POU3F1 SCAMP3 MIDEAS CPS1 ZHX3 PCDHB2
GSN PLCXD1 SDHC POM121C ST6GAL2
